# Calycanthine

Organism: Homo sapiens
Source: Enrichr library LINCS L1000 Chem Pert Consensus Sigs
Set type: genes differentially expressed after treatment with a drug or compound
Resource: https://maayanlab.cloud/sigcom-lincs/#/Download

Up-regulated or higher (248):
ID1, IPO13, TSPAN3, DYNLT1, CRELD2, MSLN, PPIF, STXBP2, TSPO, MX2, ZNF395, TCN1, FABP5, TUBA4A, PHKA1, BIN1, KCTD12, DPT, ZBTB16, MAP1S, CAPG, CSF3R, TPCN1, TPD52, BASP1,
SLPI, CD9, GMIP, CDCA3, TSPAN8, RPS6KA2, WWC1, PLAUR, NOLC1, YTHDF1, KRT7, NBEAL2, CORO1A, GALNT3, CSGALNACT1, ACAT2, CPD, UNC13B, DUOX2, ANXA11, NFIB, BIK, LTK, HAL, UBQLN2,
ALPK3, NCF4, NOTCH2, SLC2A10, NR2F6, PPP1R14B, VNN2, PNMA2, PON2, HTRA1, NFKB2, CPE, SOBP, ISG15, MAN1C1, TESC, SPINK1, CTSG, LRIG1, CDC25B, CD79A, NCAPD2, AURKB, PARP2, KRT18,
ENOPH1, PADI2, PLAAT3, NOP2, THY1, KIF1C, PFN2, SORL1, MUC16, TRIP13, THEMIS2, DBI, MT1E, CXCL14, ECM1, TACC3, JADE2, NPTX1, DHRS9, KRT8, STUB1, F3, PIK3CD, CXCR2, VCL,
ZCCHC24, TNFRSF10B, OASL, MXRA5, BMP2, AZU1, CXCL8, AGRN, TULP3, CALM3, NBPF10, XPNPEP1, UBE2E3, HAMP, MS4A3, PLAU, GPD1L, PER2, PLS3, GCA, MT1X, DENND3, PPL, SLC75A1, FCGR3B,
CTDSP1, IGFBP5, CCNB1, CHD4, MAST3, TFPI2, CYP4B1, PMEPA1, BID, IGFBP4, PEBP1, CCND2, STK39, ZNF217, FAM107A, SUPT16H, RASSF2, CAST, RGS2, COBL, MFAP4, CELF2, ARHGDIB, SORD, PLAAT4,
EPCAM, MUC1, TNFRSF1A, POLR3K, MXRA7, TXNDC9, TGFB2, POLR2L, ADAM8, THBS4, GMDS, VAMP8, PLXNB2, RHOBTB3, CHD7, COL6A1, PA2G4, CCL20, LSS, ECHDC2, SHCBP1, LMO3, IFIT1, NKG7, NOP56,
CTBP2, TMEM147, MLF2, POLR2I, CEACAM6, ABAT, IRS2, MYL9, TBCB, EMP2, BTK, TMEM184B, ADIRF, IFI44, TLR4, NKX2-1, SRM, TGFBR2, GFAP, ELANE, LZTS3, MMD, CLEC2B, GPRC5A, SYNGR2,
CEBPD, GLIPR1, MLC1, CAVIN2, COPS7A, MMP7, PLBD1, CKB, PDE4A, MAT2A, FOLR1, LCN2, ALDH3B1, PBX3, PER1, BPIFA1, TYMP, S100A11, SCG5, CXCL1, NR2F1, CHEK1, ALDH1A3, FKBP5, INPP5A,
KCNJ16, ACTN4, CEP55, PWP2, SFTPB, SEMA3A, APMAP, S100P, LAPTM4B, LPCAT1, FUT8, IL1R1, BMI1, CS, RGS16, COQ2, PBX1, PTGES, TACSTD2, CHST15, PEG10, ZBED2, MBP

Down-regulated or lower (243):
UFM1, CDK7, WFDC1, KRT16, FZD1, ACOT13, PLPP3, DYRK3, MFHAS1, HMGB2, TXNL4B, CD59, AKR1C3, ADAT1, FZD7, TLK2, MAP4K3, ATG14, TMOD1, ENPP2, POLR1D, ELP1, EIF1, AUH, YPEL5,
DNTT, CA2, RTN1, TLE1, FGF9, ACTB, SEZ6L2, CES3, P4HB, AZGP1, PRAME, SERPINA5, SIAH2, CD200, CD52, ATF3, LGALS2, XYLT1, SLC26A2, KRT14, FZD10, AGTR1, GDF15, SLC30A1, DMAC2L,
COXFA4L2, CHST2, DLK1, RMND1, PCGF2, CANX, PPM1D, SNX10, LEF1, FGL2, PLCB1, CLIC4, DSG3, DIXDC1, ISL1, SOX17, SNAI2, CCNG2, SLC38A2, AKAP7, SLC6A8, ERG, LRRN3, TIMM9, SCGB2A1,
DAAM1, SPRR1B, NEK7, TUBB2A, EDEM1, PPOX, HERPUD1, OLFM1, RGS10, KRT6A, TMEM158, MINPP1, ESR1, PROM1, FZD6, CNIH1, MPZL2, TRIB2, TCF4, KRT23, TEX10, AQP1, CHGB, TCF7, GMNN,
TBC1D9, TMEM268, ST6GALNAC5, ARHGEF3, STC2, LMOD1, AGA, WDR7, RBM3, SCGB2A2, FILIP1L, BTG1, IER5, SERPINB5, ALDH1A2, VLDLR, DAPK1, CD36, PIR, PPP1R15A, PDZK1, COL15A1, FEM1B, VCAM1, ITGA6,
DPM3, SERINC5, TCTA, LAMA4, NID1, EMX2, MAN1A1, HMG20B, FGF13, SIAH1, MAP7, SPINK2, TUBB6, RUNDC3B, RND3, HAPLN1, IGSF6, SCGB1D2, NUSAP1, SERPINA1, LRP12, NPTX2, ID4, KRT6B, GALNT12,
IL7, COCH, GSTA1, GNAI1, ZBED8, MPPED2, KCND3, DSC3, GABRP, IVNS1ABP, RGCC, PLCL1, PRDX2, PIK3CA, MAGEA3, NUDT11, HSPA4, CST1, FLT1, GREB1, HSPA13, BTBD3, EPHX2, GCH1, HOXC6,
NEFM, GADD45A, HSD17B6, SNRK, DNAJB9, KDM3A, NEFH, TPD52L1, SCD5, VSNL1, SLC2A1, ST6GALNAC2, HEPH, CD1B, CD1E, EIF2S3, MYB, SLC3A2, TLE4, CHIC2, MAN2A1, OXR1, KLHDC2, RSL24D1, ASNS,
DSP, RASGRP1, ENTPD3, EIF1B, RAB32, ELOVL4, DDIT4, ADM, CLCA2, DMD, DERL1, EPHA3, CLIC2, CGRRF1, MMP12, HNMT, ACTC1, SLC7A11, COPS2, SERPINA3, STMN2, ISCA1, SLC47A1, TIAM1, ZNF652,
IDO1, TFRC, MREG, CLCN3, TXNIP, IL20RA, HBP1, SDC2, TMEM14B, SRC, PLCXD1, RCAN1, CXCL10, DHX40, OAT, RPL26L1, SCN3A, SLC25A6
